Set: Estrogen Study Peri-Prostatic Fat GSE123357 1
Species: Mus musculus
Database: Enrichr library RNAseq Automatic GEO Signatures Mouse
Study: GSE123357
Set type: genes differentially expressed between conditions of a GEO RNA-seq study

Up-regulated or higher (250):
Ucp2, Mmp2, Col3a1, Tmem106a, Pea15a, Clic4, Cyth4, Itgax, Slc6a6, Adcy7, Soat1, Resf1, S100a6, Cd300ld, Lilrb4a, Pcolce, 5031439G07Rik, C3ar1, Irf8, Lamp1, Sfrp5, Pcna, Cpt1a, Nedd4l, Mki67,
Prcp, Cd44, Ftl1, Tlr8, Rab7b, Plekho1, Mpeg1, Cap1, Slc4a7, Gna13, Dnmt1, Eif4a-ps4, Ifi30, Ccl6, Rab31, Ifi211, Gmfb, Vat1, Cmtm3, H2-Eb1, Igf2r, Pltp, Lgmn, Actr3, Slamf7,
Adam8, Svep1, Serpinf1, Cstb, Copg2, H2-Aa, Septin9, Gask1b, Rab8b, Sh3pxd2b, Tcirg1, Plau, Sh3bgrl3, Rnf149, Abcg1, Slc48a1, Nus1, Pcolce2, C1qa, Adam12, Tlr13, Niban2, Lgals3, Anxa5, Mmp12,
Cela1, Arhgap25, Mdfic, Rab5c, Tpd52, Nptn, Necap2, Ctsz, Rack1, Calm2, Ptafr, Atp1a1, Lipa, Daglb, Ptpra, Col6a3, Ctsa, Srxn1, Mgp, Wdr1, Trp53inp2, Lrrfip1, Plin2, Top2a, Trem2,
Arpc1b, Tubb5, Gns, Clec7a, Gna12, Hspa5, Serpinb6a, Pld3, Plk2, Osbpl8, Ctss, Sdc3, Capza1, Anxa1, Tpm3, Csf1r, Gm20056, Vsig8, Dock8, Psap, Atad2, Oxtr, Hexa, Evl, Nek6,
Mfge8, Mmp3, Serpinb9b, Iqgap1, Slc37a2, Mrc2, Man2b1, Ptpre, Casp1, Cd68, Ywhah, Tubb2a, Mcl1, Atp6v1a, Anxa4, Fcgr3, Lilrb4b, Npc2, Nceh1, Ctsl, Tm6sf1, Myo9b, Tmsb4x, Fam111a, Atp6v0a1,
Thbs1, H2-DMb1, Fstl1, Ubd, Pfn1, Arhgef6, Sirpa, Hmox1, Akr1b8, Anxa2, Itgb2, Nrp2, Cd84, Cfl1, Ccr5, Nckap1l, Sqstm1, Tpcn2, Nes, Creg1, Snx5, Cadm1, Dusp3, Prelp, Cygb,
Cotl1, Cd83, Mrc1, Creb3, Clec12a, Ap2m1, Vim, Ctsd, Gas2l3, Fnip2, Gpr137b, Thbs2, Rhoc, Larp4b, Ccl9, Gdf3, Slc35f6, Tln1, Sdcbp, Itpripl2, Tyrobp, P2rx7, C1qc, Myof, Grn,
Myo1f, Coro1c, Actb, Colgalt1, C1qb, Naip2, Cd93, Lum, Gusb, Apobec1, Hpgds, Actg1, Cd53, Col5a2, Maoa, Col12a1, Abhd12, Vav3, Cd300a, Rnh1, Laptm5, Anpep, Efhd2, Plekho2, Shtn1,
Pirb, Gpnmb, Dse, Myo5a, Lmna, Rpl36al, Atp6v1b2, Stab1, Capg, Calu, Mvp, Rab3il1, Atp6v0d2, Scpep1, Atp8b4, Myo1e, Cerk, Tm4sf19, Rasa1, Arl4c, Gba1, Ctsb, Specc1, Lcp1, Slc11a1

Down-regulated or lower (250):
Prkaa2 B3galt2 Neo1 Prlr Acly Drap1 Amotl2 Atp6v0e2 Pde3b Ncor1 Stx1b Bcat2 Mogat1 Ahcyl2 Il5ra Golgb1 Fads1 Fgf11 Ghr Kmt2c Zfp185 Trf Glb1l2 Mtus1 Isoc2a
Slc43a1 Adgrg2 Pygb Pacsin3 Pgrmc1 Pclo Mmp9 Maob Rbp4 Vegfb Aldh6a1 Klhl2 Rab9b Ces1f mt-Nd4l Abhd14b Ankef1 D3Ertd751e Esr1 Smarcc2 Slc1a3 Dennd2d Sp2 Bcl9l Sfxn1
Abcd2 Atp2b4 Ptpn14 Pygl AW822252 Sema5a Ces1d Cyp2e1 Ybx2 Mical3 Smarca2 Tab3 Bahcc1 Fmo1 Eif4a2 Klhdc7a Aldh2 Ginm1 Pank3 Acacb Pxmp2 D2hgdh Met Reep6 Slc25a23
Pnpla2 Foxc1 Cdo1 Zfhx3 Angpt1 mt-Nd6 Mknk2 Scp2 Ivd Gpat3 Eci3 Slc16a7 Aacs Tmt1a Dhdh Gpt2 mt-Nd4 Fasn Sdf4 Smoc1 Gde1 Irs1 Epas1 Hoxc8 9330159F19Rik
Cyb5a Syde2 Smim1 Abi3bp Trhde Ar Ppp1r9a Snhg11 Rorc Hoxc6 Nr2f2 Cyp2f2 Fry Pde1a Txlng Lgals12 Alb Acss3 Agt Papss2 Kcnc3 Cfd Apoc1 Por Kyat3
Zfp970 Retn Sik3 Ermp1 Zc3h7b Fxyd1 Myh10 Myh14 Aldh5a1 Fgf10 Pdzd2 Pfkfb1 Thra Dpyd Cldn22 Bnc2 Acaca Alad Pten Acsm5 Tbc1d4 Gm14416 Dbt Enpp2 Gzf1
Ca5b Acsm3 Aoc3 Prkag2 Scn7a Serpina3b Gata6 mt-Nd5 Bche Fdft1 Syt14 Gsta3 Gstz1 Auts2 Adhfe1 BC035947 Ctdspl Eif4ebp1 Tshz2 Scd1 Fam13a C2 Sox6 Fgfr2 Chpt1
Arl4a Stc2 Chst1 Pcx Zbtb20 Aldh1a1 Zfp395 Arhgap24 Enpep Bag4 Adipoq Opn3 Net1 Akap7 Nrip1 Mob3b Dtna Fyco1 Fgfrl1 Cbx7 Gnai1 Ptprd Thap12 Ppp2r1b Thbd
Ca3 Tshr Sult1a1 Prodh Dnah3 Bcl7a C6 Adrb3 Gsta4 Insr Pygo1 Fbxo45 Acvr1c Sh3glb2 Vnn3 Morc4 Ptp4a1 Luc7l2 Mccc1 S100a1 Sort1 Sccpdh Ebf1 Apcdd1 Acadsb
Axin2 Grin2b mt-Cytb Slc2a4 Nfia 0610030E20Rik Timp4 Plagl1 Gm9978 Smyd1 Man2a2 Gm44578 Eepd1 Med12l Cxcl11 Ralgapa2 Plin1 Slc2a13 Cdkn2c Rdh16 Sqor Ebf2 Podn Thrsp Sik2
